Organism: Homo sapiens
Source: Enrichr library LINCS L1000 Chem Pert
Set type: genes differentially expressed after treatment with a drug or compound
Resource: https://clue.io/

Up-regulated or higher (137):
IFI44L BIRC2 VCAM1 CFH COPS7B GMFB CSTA C2CD2L CREG1 GULP1 IL22RA1 CGA ITGA4 IER3IP1 SLC38A7 ABR C6orf62 COPS8 ARID1A BNIP3 ANXA11 DNAH3 HMOX2 CNOT8 CCDC91
PLXNB1 CLEC4A IDS PAGR1 KCNK10 ATP6V0A1 DRD1 TEDC2 C5 SPINK2 MAP3K4 NR0B2 RENBP CD8B ASMTL OGFOD1 SOX4 RFPL2 HSPA1L ZSCAN5A TCF12 EMG1 PRKCQ GOLGA1 RFX1
SLC29A1 CCT8L2 ZNF862 CNTLN AURKA CRH SOD2 ELK1 PPP1R14B IGHM AKR1C2 ATAD2 TAX1BP1 COL4A3 FAH KLHL26 CCNA2 SQLE RIMS2 DMAC2 NPHP4 AFF1 GADD45A ELP4 COL18A1
AKAP8L DST FAM182B NPY NEU2 SRC PTPRC MLLT11 PRX SLC22A1 ALDH7A1 ARHGAP11A ZNF586 PLXDC1 NR4A2 FBXO24 GNAI2 PTMA SCRN1 CCKBR HSPH1 VWA7 GTF2H3 CHCHD7 SLC38A6
NPM1 ATP2B2 MCOLN1 CYP51A1 NR0B1 CNOT3 PTGES BBLN PRKAG2 F7 CCNA1 BEX4 ACOX3 SNX6 ADAP1 DGCR8 FBXO9 PRNP PODXL ITGB4 ADCYAP1 UCP3 MELK PLSCR2 LHCGR
COQ8A COL1A1 POGLUT2 VEGFA ASAP3 SRPK3 RNASEH2A JUN SLC30A10 EDA XK BAX

Down-regulated or lower (104):
- HIP1R (huntingtin interacting protein 1 related)
- DMAC2L (distal membrane arm assembly component 2 like)
- MAPKAPK2 (MAPK activated protein kinase 2)
- ABCC6 (ATP binding cassette subfamily C member 6)
- DNAJB5 (DnaJ heat shock protein family (Hsp40) member B5)
- ADCY3 (adenylate cyclase 3)
- SNHG20 (small nucleolar RNA host gene 20)
- PRR5 (proline rich 5)
- SLF2 (SMC5/6 complex localization factor 2)
- ARID5B (AT-rich interaction domain 5B)
- GPAA1 (glycosylphosphatidylinositol anchor attachment 1)
- ZZZ3 (zinc finger ZZ-type containing 3)
- USP14 (ubiquitin specific peptidase 14)
- JMJD6 (jumonji domain containing 6, arginine demethylase and lysine hydroxylase)
- VPS72 (vacuolar protein sorting 72 homolog)
- KCND3 (potassium voltage-gated channel subfamily D member 3)
- BCLAF1 (BCL2 associated transcription factor 1)
- FAM149B1 (family with sequence similarity 149 member B1)
- ELK4 (ETS transcription factor ELK4)
- PCM1 (pericentriolar material 1)
- CCL5 (C-C motif chemokine ligand 5)
- ACKR2 (atypical chemokine receptor 2)
- CADM4 (cell adhesion molecule 4)
- CASKIN2 (CASK interacting protein 2)
- CHD3 (chromodomain helicase DNA binding protein 3)
- ZSCAN12 (zinc finger and SCAN domain containing 12)
- FRMPD4 (FERM and PDZ domain containing 4)
- CLDN7 (claudin 7)
- CDK10 (cyclin dependent kinase 10)
- ZYX (zyxin)
- TNFRSF4 (TNF receptor superfamily member 4)
- ZNRF4 (zinc and ring finger 4)
- POLR1HASP (POLR1H antisense, pseudogene)
- CASP10 (caspase 10)
- ATP2A3 (ATPase sarcoplasmic/endoplasmic reticulum Ca2+ transporting 3)
- RAC2 (Rac family small GTPase 2)
- EHD1 (EH domain containing 1)
- ALX3 (ALX homeobox 3)
- HLA-DMA (major histocompatibility complex, class II, DM alpha)
- SPEN (spen family transcriptional repressor)
- SESN1 (sestrin 1)
- NOC2L (NOC2 like nucleolar associated transcriptional repressor)
- NOSIP (nitric oxide synthase interacting protein)
- XBP1 (X-box binding protein 1)
- ASMT (acetylserotonin O-methyltransferase)
- PPWD1 (peptidylprolyl isomerase domain and WD repeat containing 1)
- DAXX (death domain associated protein)
- AASDHPPT (aminoadipate-semialdehyde dehydrogenase-phosphopantetheinyl transferase)
- B3GALT1 (beta-1,3-galactosyltransferase 1)
- ECEL1 (endothelin converting enzyme like 1)
- FBN1 (fibrillin 1)
- ZZEF1 (zinc finger ZZ-type and EF-hand domain containing 1)
- BAHCC1 (BAH domain and coiled-coil containing 1)
- AQP9 (aquaporin 9)
- TMCO1 (transmembrane and coiled-coil domains 1)
- ARIH2 (ariadne RBR E3 ubiquitin protein ligase 2)
- BMP7 (bone morphogenetic protein 7)
- AOX1 (aldehyde oxidase 1)
- HLA-DRA (major histocompatibility complex, class II, DR alpha)
- AKR1C1 (aldo-keto reductase family 1 member C1)
- GINS1 (GINS complex subunit 1)
- BEND5 (BEN domain containing 5)
- AIMP2 (aminoacyl tRNA synthetase complex interacting multifunctional protein 2)
- ADCY2 (adenylate cyclase 2)
- ELF5 (E74 like ETS transcription factor 5)
- CDK5RAP3 (CDK5 regulatory subunit associated protein 3)
- ZNF93 (zinc finger protein 93)
- LPGAT1 (lysophosphatidylglycerol acyltransferase 1)
- ZNHIT1 (zinc finger HIT-type containing 1)
- SGF29 (SAGA complex associated factor 29)
- ZNF84 (zinc finger protein 84)
- FGA (fibrinogen alpha chain)
- LYRM1 (LYR motif containing 1)
- FKBP4 (FKBP prolyl isomerase 4)
- CHL1 (cell adhesion molecule L1 like)
- OR1A1 (olfactory receptor family 1 subfamily A member 1)
- KLHL25 (kelch like family member 25)
- ABHD2 (abhydrolase domain containing 2, acylglycerol lipase)
- TSPAN4 (tetraspanin 4)
- HSPA1A (heat shock protein family A (Hsp70) member 1A)
- ZRSR2 (zinc finger CCCH-type, RNA binding motif and serine/arginine rich 2)
- ERGIC3 (ERGIC and golgi 3)
- ATP6V1D (ATPase H+ transporting V1 subunit D)
- NRAS (NRAS proto-oncogene, GTPase)
- ZP2 (zona pellucida glycoprotein 2)
- CACNA1I (calcium voltage-gated channel subunit alpha1 I)
- ZPBP (zona pellucida binding protein)
- TBC1D9 (TBC1 domain family member 9)
- RPAP1 (RNA polymerase II associated protein 1)
- GNPDA1 (glucosamine-6-phosphate deaminase 1)
- ZNF839 (zinc finger protein 839)
- ADM (adrenomedullin)
- AKTIP (AKT interacting protein)
- FAIM (Fas apoptotic inhibitory molecule)
- GNA11 (G protein subunit alpha 11)
- BMP6 (bone morphogenetic protein 6)
- FBXO11 (F-box protein 11)
- ERAP1 (endoplasmic reticulum aminopeptidase 1)
- RFX5 (regulatory factor X5)
- ZSCAN16 (zinc finger and SCAN domain containing 16)
- SH3BP5 (SH3 domain binding protein 5)
- CDKN1C (cyclin dependent kinase inhibitor 1C)
- FDFT1 (farnesyl-diphosphate farnesyltransferase 1)
- METTL4 (methyltransferase 4, N6-adenosine)

Gene list: CPC008 A549 6H-geldanamycin-10.0
